Organism: Homo sapiens
Source: Harmonizome dataset Tahoe Therapeutics Tahoe 100M Perturbation Atlas
Set type: drug perturbation
Association: gene-drug perturbation associations by differential expression of gene following drug perturbation
Measurement: gene expression by RNA-seq

Increased expression (100):
DST, HSP90AB1, ERRFI1, HSPA5, TM4SF1, NPM1, HSP90B1, AHNAK, MACF1, CANX, HNRNPA2B1, GBE1, HNRNPU, RAI1, KCNMA1, ANXA1, TXNRD1, DNAJC5, EEF1A1, SET, UACA, ARHGAP5, HSP90AA1, SLC4A7, SCD,
ENO1, DOCK11, BNIP3L, SPTAN1, MYH9, RPS8, TTC3, CAPRIN2, LOXL2, DYNC1H1, YEATS2, PHF3, YWHAG, ITGB1, HDLBP, EEF2, EREG, CAPN2, HSPD1, OGA, SLK, RABGEF1, EFNA5, RPL23, TPT1,
PGK1, AGAP1, HNRNPK, CCDC47, PRELID2, CXCL8, LRRFIP1, ASAP2, GOLGB1, SERINC1, RPL37A, MBNL2, EXOC4, ANKRD36, DENND1A, ADARB1, MYOF, PPP1R15A, UBR4, KDM4C, RPL12, PDIA4, YWHAE, FMNL2, NGLY1,
BCAR3, TRIO, USP9X, PSD3, PDIA3, PYGL, SOD2, SQSTM1, RPS3, HSPA8, NPAS2, MTR, ZNF217, NAP1L1, UPP1, CSNK1A1, EMP1, APLP2, FNDC3B, GCNT2, HNRNPH1, NAV2, ARRDC3, CTNNA1, SSR1

Decreased expression (100):
GAPDH POTEF TP63 TMSB4X HLA-B MT1X EGR1 TMSB10 FTL VIM ACTG1 HMGA1 RAB7A SEMA3A WARS1 ERO1A LOC112694756 IFIH1 GPRC5A SP100 ZFP36L1 MT2A RIGI EIF2AK2 TNFRSF6B
HLA-A CD44 PHLDA1 SERPINE1 PTPN12 PMP22 PFN1 NUCKS1 LOC102724023 MT1E BSG RPL35A TIMP2 DDX60L IFIT2 TAPBP KHDRBS1 IFI6 RPL28 IFIT3 PARP14 B2M NFKBIA NFAT5 SMURF2
WSB1 GNAS PLSCR1 ARIH1 NPEPPS SRPK2 FTH1 WASF2 PARD3 DEK MYADM STAT1 S100A9 H1-0 RNF213 IFITM1 SPATS2L RPS24 STRN3 PRRC2B ZC3HAV1 CCNL1 SMIM44 FOSL1 ISG15
PUM2 PNPT1 SPRY4 DPYD CITED2 TSC22D2 GCLM ATN1 SHC1 ZDHHC14 TFDP2 SAMHD1 THOC2 BRD2 TRIM56 RBM25 PUM1 NFIX BRWD1 CNOT1 IGF2BP2 PHIP IFITM3 FXR1 ZNF207

Gene list: Ligustrazine_MIA PaCa-2
Ligustrazine perturbation in MIA PaCa-2 cell line (Tahoe Therapeutics)
